# GSE162739_2_v_1_bap1_mouse

Organism: Mus musculus (genes given as human orthologs)
Source: Harmonizome dataset RummaGEO Gene Perturbation Signatures
Set type: gene perturbation
Association: gene-gene perturbation associations by differential expression of genes across RNA-seq samples from NCBI GEO
Measurement: gene expression by RNA-seq

bap1ko dmso mouse embryonic stem cells sample type vs bap1 ko sample type mesc (RummaGEO, )

Increased expression (727):
TBCEL, MYH9, SPACA6, CYP2S1, SLC39A10, LRRN4, CFL1, MRTFA, SLC3A2, SPARC, SOX21, SRGAP2, TSC2, CTSA, LTC4S, ACTC1, AIM2, MYO10, BDH2, NCOA7, TSTD2, WIZ, GUCY1A2, APLP2, HUWE1,
ACSL4, RHOA, SPTA1, MITF, FLOT1, PTBP1, EEF1A1, PHAF1, DVL3, IDE, GLIS3, VIM, FZR1, KDM4C, PKD1, AMOT, PDE1B, LRRC58, POMT2, ADGRG1, ZSWIM1, NISCH, TOB2, ACTR1A, HDLBP,
CGNL1, ALPL, ARHGEF28, CLCN5, PITPNC1, KDM2A, SPTBN2, ZSCAN10, MTHFD1L, EP300, AFF1, CDC27, NNAT, FLNA, BIRC6, ZNF672, PRKACB, CCL21, HNRNPH3, EPHX2, TRIM26, SRRM1, VDAC1, UBAP2L, FAM120C,
CBLB, HHIP, SEMA4B, HAX1, PXDN, TPP1, C5orf15, SHOC2, KAT6A, ATF7IP, KHDC4, TMEM47, HSF2, EYA3, R3HDM4, CACNA1A, TCF7L1, MTPN, FN1, MIF4GD, ELMO1, NOTUM, MPG, KIF23, CCDC82,
FNDC3B, KANSL1, ADAM19, TEAD1, RBM47, ILDR1, CNOT1, RAP1GAP2, RBFOX2, CDH2, ABCA7, NOL6, WDFY3, SIX4, NUCKS1, IGF2BP2, LRIT3, PCNX1, SREBF2, RPL28, ADARB2, AP2A1, LENG9, SUGP2, ATF2,
APBB2, VEGFA, PLET1, SAP130, ADAMTS1, HNRNPH1, DHX9, JUP, NODAL, FTH1, SIPA1L1, KIDINS220, EZR, ACTB, KDM6A, EPHB4, USP9X, KLF8, LPP, AKAP8L, GPBP1L1, CTC1, DGCR2, HSPB8, GPX2,
THBS2, ZBTB10, GDI1, UPF1, GNG3, NUCLEOLIN, PLAG1, DCAF1, HSD17B14, PLTP, LPGAT1, VCAN, A4GALT, SLC7A11, MARCHF6, YWHAE, MARF1, CALR, ATP2B2, WLS, COL18A1, ATP7B, SLC12A7, SLC38A2, MAPK8IP2,
ATAD5, PCED1B, RHPN2, FREM2, MTNR1B, ABI2, USP11, CCNO, FCHSD2, RRAGD, TGFB1I1, HSPG2, SPTY2D1, FLNB, PGAP1, SLC15A1, ZNF296, CARM1, CD164, COCH, ZNF638, MBP, FUT9, NUP188, BRIP1,
PKD2, PRRG4, SLC27A2, RBM38, HIP1, NOPCHAP1, EPB41L2, TMEM63B, FGD1, AGT, CDC42BPA, IARS1, DNAJC6, ZNF516, LRP2, RBPMS2, LRATD2, CCNT2, SULF1, PKHD1, CHD8, FXYD1, DST, ALG2, TP53,
IBTK, NCOA3, TBC1D9, AGPAT1, CD55, USP45, BRPF3, CS, C2CD3, EPPK1, KLHL13, RREB1, LBR, MANEA, PTGR1, TP53I11, ATXN2L, EPS15, SIN3A, SLC40A1, FBLN1, LIMA1, TET1, WNT8A, CHPF2,
ANLN, TMEM131L, CXCL12, GIGYF1, IRAK3, TBK1, MGA, HYOU1, HNRNPA2B1, FSTL1, KITLG, RNF38, SEC16A, IGSF9B, LPCAT4, SYVN1, NUP88, MACF1, RTL1, HK1, IPO8, XRN1, LRRC15, RPS6KB2, PLEKHA7,
CLDN6, LRCH4, NOTCH2, SMS, SLC28A1, H1-4, HNRNPL, ZNF335, WDR44, CDH3, AGGF1, MOV10, PRKCSH, DELE1, CCN2, FAM177A1, MEST, COTL1, VPS13B, NID2, INPP5D, UBA1, ABCC4, AP2B1, SCPEP1,
CBX5, HEXA, DZIP3, DDX23, TUBA1A, JAG1, ACKR3, CPT1C, WASF3, ATAD2, ZNF532, LARGE2, C5orf22, G6PD, KCP, NBEAL1, PRAG1, B3GNT5, MLLT11, SRRM2, PREX2, RBM14, SLIT2, DNM1L, SDC4,
RLIM, RBM14-RBM4, NRK, ATAT1, ZMYM2, GAK, KIF5A, ZNF319, LDLR, DOCK6, AGBL5, ASPA, SLC7A1, URGCP, MTHFR, CES5A, GRB7, INHBE, EP400, CYSLTR2, FZD7, PCDH19, NBAS, TOR4A, ARHGEF18,
CDH13, VCPIP1, RALGDS, P2RX3, STMN2, ICAM1, UBE4A, FOXO4, SPATA13, PARM1, SEMA3E, POU6F1, PIP4P2, HNRNPUL1, PLXNA1, THAP2, R3HDM2, SACK1B, TCAF1, SLC2A1, PLEKHG5, NUFIP2, ADGRL3, NOTCH3, UGGT1,
PDIA4, TSPAN14, DDX6, GPRC5A, HES3, APOBEC3H, LRRC8D, CDC42EP5, SLC38A7, RAB5B, TESK2, PAK2, CTNND1, ZNF146, DCAKD, HAS3, UTRN, PRKDC, SHC1, ZNRF2, IQCF1, LMBRD2, YWHAG, IL6ST, ARID3B,
BAZ2A, STIL, MAP4K4, ABCC5, FGFR2, CYP20A1, TMEM185B, GPR82, TGFBR1, SOD1, ARHGDIA, VPS37C, KIF24, FAT1, NABP1, POLH, PRPF39, PRRC1, MDM4, CDKN1B, PTCH2, EMC1, KMT2A, TXNIP, GNAI2,
ERP44, SHARPIN, TRIP12, SCARB2, ZFYVE26, CD38, TPI1, ARGLU1, FABP3, DHCR7, TENM4, ATP5F1D, TBL1XR1, ZNF280D, ZNF710, MID1IP1, P4HB, MEI4, TP53BP1, AKAP12, SAMD4B, CERS2, KLHL11, ESRP2, TMC8,
EHD1, USP10, ALG11, KCNK5, SFMBT2, PRRC2C, SETBP1, ZNF518B, DLC1, HNRNPA3, USP29, SHPRH, TRPM7, SLF2, ATP6V0A1, TMTC3, LIG3, QSER1, ZMAT3, LARP4, SHMT2, B3GALT2, SLC18A2, TUBA1C, ALG13,
TECR, SALL3, SLC43A1, SGIP1, FAM222B, PRRC2B, SNX10, H2AC4, LGR4, SERINC5, P4HA1, ANK2, COPA, MYADM, CHD1, PIM2, NCSTN, MYRF, PRCP, PLIN4, PRKCI, MAP3K4, NAAA, ARHGAP17, NABP2,
MED13, DYRK1B, NOCT, MARCKS, TAF1D, H1-5, MGAT5, JARID2, ACER2, SF3A1, FHL1, TIFA, FSCN1, TUBA1B, ATL3, RPS8, CCNK, DOCK1, SLC12A4, CXADR, PCBP4, ZNF462, DUT, PLEKHG2, TASOR,
UBR5, WDR76, SLC8B1, R3HDM1, F2RL1, ZNF697, DENND2B, SVIL, GAPDH, MOCOS, RPL39, TOMM34, SKIL, RSAD2, TMX4, SLC75A1, PLXNB2, USP28, S100A11, KDELR2, INO80D, CALCOCO1, CKB, PAFAH1B2, ZNF644,
CNOT12, RAVER1, USP54, SF1, MAPK8IP3, PPIP5K2, CLCN3, SLC25A36, NOTCH1, FADS1, DCAF13, CRKL, IGSF1, PRDM2, BCOR, TP53INP2, OGDHL, SLC9A1, TTLL4, PFKP, H3C1, SLC35F2, TBC1D24, ARSJ, LNPEP,
CLCN7, AFDN, PPP1R15B, ADGRG6, GRB10, SASH1, ZIC2, POF1B, YIPF3, PDPN, PHLDB1, MIP, GPAT3, PTCH1, TUG1, NID1, GJA1, GARRE1, CLDN4, KAT7, DDB1, ST3GAL3, SEMA4D, CASTOR1, SLC12A6,
UBAP2, DDX17, LY6E, NRP2, NEO1, DLG5, GPRASP1, SP1, ADAMTS7, ID2, NR2E1, SRRM4, PCDHGB4, KIAA1217, CUL7, SACS, GTF3C1, C6orf47, DMTN, RIMS1, EEF2, JADE3, TCF20, ACTG1, SMARCC2,
OGT, MSI2, PGGHG, WBP2, PLPPR3, SLIT3, SUSD2, SARS1, SLCO4C1, MME, MDC1, CDHR1, MTSS1, HMGA1, TSKU, UCP2, PHF8, CREBBP, DIDO1, ANKLE2, MS4A2, MIER2, INAVA, S1PR4, ADNP,
NPC1, TRIM36, SLC38A1, SORCS2, UBXN7, PLEC, ZNFX1, SHROOM3, CPLANE1, TMPRSS5, BRCA1, NFE2L2, STMN1, CNNM3, ARL15, ATG13, PCBP2, ZNF280C, DENND2C, BICRA, MYO19, EHMT1, TFAP2C, STRADA, ARHGAP21,
ODF2, OC90, ATP8A1, SLC17A9, INTS3, S100PBP, LCLAT1, ARC, RTTN, MAPK1IP1L, HMGCR, SGMS1, FBXO7, ANKRD52, DPPA3, KDM5C, SLC1A4, RASGRP1, CADM1, CHD6, RNASE12, HMGXB4, DECR2, PNPLA8, CREB1,
MSN, NDRG1, HNMT, SPAG1, SPTAN1, ESRP1, SEPTIN9, RERE, SPTBN1, WDR62, PIAS2, GJB3, CLCN6, SLC25A40, BICRAL, SFPQ, SLC4A11, BLTP1, IQGAP1, LRBA, TAOK2, WFDC2, PRDM5, IER3, GJB5,
OGDH, SLC6A6

Decreased expression (569):
ABHD6, ABRAXAS1, ACAT1, ACOT13, ACOT9, ACP1, ACTR6, ADAT2, AIMP1, AK6, AK7, AKAP6, AKIP1, AKIRIN1, AKR1E2, ALG5, ALKBH3, ANAPC15, ANGEL2, APIP, APLF, APOO, APOOL, APTX, ARF3,
ARHGAP9, ARL4A, ARL6, ARL6IP4, ARMC1, ARSB, ASF1A, ATF1, ATG101, ATG3, ATG4A, ATP23, ATP6V1D, ATPAF1, ATPAF2, ATRAID, AUH, AZGP1, B9D1, BAG5, BCAP29, BCAR3, BEND4, BID, BIN2,
BOK, BORCS7, BPGM, BRCC3, BRIX1, BTLA, BUD23, C15orf40, C1D, C5orf63, C7orf25, C8orf88, C9orf85, CACNA2D4, CACTIN, CAPN10, CAPN7, CAPSL, CATIP, CATSPERZ, CBR1, CBR4, CCDC124, CCND2, CCND3,
CCNE1, CD1D, CD302, CD320, CD3D, CD79B, CD80, CDADC1, CDC123, CDCA7L, CDK5RAP3, CDKN3, CENPK, CENPL, CENPQ, CENPS, CENPU, CEP20, CFAP36, CFAP418, CFAP68, CFDP1, CHAF1A, CHCHD6, CHLSN,
CHRAC1, CIAO2A, CLMB, CMC2, CMSS1, CMTM7, CNEP1R1, COA7, COG7, COMMD2, COMMD9, COPRS, COQ7, COX19, CRBN, CRCP, CREG2, CRLF3, CRY1, CSF1R, CTPS2, CZIB, DCLK3, DDI2, DDX4,
DDX52, DEF6, DEK, DGAT2, DIXDC1, DLAT, DNAJB11, DNAJC12, DNAJC15, DNAJC2, DNPH1, DNTTIP2, DPCD, DPH3, DPY19L3, DSCC1, DSTYK, DTWD1, DUSP19, DYNLT3, DYRK3, DZANK1, E2F1, ECSCR, EEF1AKMT2,
EGFL6, EGLN2, EHD4, EIF2B3, ELAVL1, EMC2, EPCAM, EPOP, ESF1, ETF1, ETFA, ETFRF1, EXOSC7, EXOSC8, EXOSC9, FAM185A, FAM216A, FASTKD2, FBXO21, FBXW2, FCF1, FDX2, FEZ1, FEZ2, FOXF2,
FOXG1, FOXRED1, FRAT2, FUOM, FYCO1, GALK2, GALNT11, GEMIN6, GET4, GGCT, GGH, GINM1, GINS1, GIPC2, GLMN, GLOD4, GLUD1, GMNN, GNG10, GNG2, GNGT2, GNPDA2, GORASP1, GPRASP3, GTF2H1,
GUCA1A, GUK1, HAUS1, HAUS7, HCFC2, HDDC2, HEATR3, HEBP1, HEMK2, HEPACAM2, HILPDA, HINT2, HMGA2, HOXB6, HPF1, HSPA4, ID3, IFT38, IFT74, IL17RA, ILF2, IMMP2L, IMPDH1, INHBA, INKA2,
INSIG2, IQCC, ITFG1, ITPK1, JKAMP, JMJD7, KCNC1, KCNJ2, KDM2B, KEAP1, KLF12, KLF4, LAMTOR5, LANCL1, LHPP, LIAS, LMAN2, LMNB1, LOC107985101, LONRF1, LRP8, LRRC59, LURAP1L, LYRM2, MAEL,
MAN1C1, MAP10, MARCKSL1, MBIP, MDGA1, ME2, MEAF6, MED17, MED30, MED7, MEIS2, METTL6, MFNG, MGMT, MINPP1, MITD1, MNAT1, MOB2, MOCS2, MOSPD1, MPZL1, MRGPRE, MRM2, MRM3, MRPL3,
MRPL35, MRPL46, MRPL47, MRPL55, MRPS10, MRPS16, MRPS17, MRPS30, MRPS9, MRRF, MTARC2, MTERF2, MTG1, MTHFS, MTMR14, MTRF1, MTX2, MYO1F, NAA50, NAPSA, NDRG2, NDUFAF1, NDUFAF6, NELFB, NEMF,
NFKB1, NFYB, NGDN, NGLY1, NIBAN2, NIF3L1, NME6, NMRAL1, NOAZFP, NR0B1, NSA2, NSRP1, NSUN2, NT5C3B, NT5E, NUBP1, NUBPL, NUDC, NUP43, OARD1, OAT, ORMDL1, P3H4, PADI4, PBDC1,
PBK, PCLAF, PDCD2, PDE12, PDK1, PDK3, PDSS1, PDZD11, PECR, PEX13, PEX7, PGAM5, PGLYRP1, PGM3, PHB2, PHLDA3, PHOSPHO2, PID1, PIGF, PIGP, PIM3, PIN4, PLAA, PLCB4, PLRG1,
PMAIP1, POLE3, POLR1H, POLR2M, POLR3H, POLR3K, PON2, POP4, PORCN, POT1, PPP2CB, PRELID2, PRIM1, PRKAB1, PRKAG1, PRKCB, PRKRA, PRMT1, PRMT3, PRMT6, PRODH, PRPF38A, PRR5, PRXL2C, PSMB10,
PSMC3IP, PSMD10, PSMD6, PSME2, PSTK, PTPRO, PTRHD1, PTTG1, PUS1, PUS3, PYCR3, RAB3IP, RABEPK, RADX, RAE1, RALA, RAP1A, RAP1B, RARS2, RBBP9, RBM17, RBM7, RCHY1, RCN1, RCN2,
RDH14, REXO2, RFC4, RFTN1, RHEBL1, RHOT1, RIDA, RILPL2, RIOK2, RITA1, RNASEL, RNF13, RNF146, RNF152, RNF17, RP9, RPA2, RPAP2, RPF2, RPP14, RPP21, RPP30, RPP40, RPS19BP1, RRP36,
RSRC2, RTBDN, RTCA, RXYLT1, SAA4, SAC3D1, SARNP, SCFD1, SCP2, SDHAF1, SDHAF3, SDHAF4, SDR39U1, SELENOS, SEPHS2, SERBP1, SHCBP1, SHLD3, SHQ1, SIRAL1, SIRT7, SLC25A31, SLC25A46, SLC35B2, SLC35B3,
SLC39A11, SLC9B2, SMAD7, SMDT1, SMIM10L1, SMIM12, SMIM20, SMIM8, SMYD2, SMYD3, SNAPIN, SNRNP25, SNUPN, SNX16, SPC25, SPG21, SPINT1, SRSF4, ST3GAL4, STARD7, STK31, STRAP, STRIP1, STUB1, SUCLA2,
SULT4A1, SYCE1, SYCE2, SYNDIG1, SYNGR1, TAF12, TAF13, TASP1, TBC1D10A, TDG, TEAD2, TEFM, TENT2, TEX11, TFCP2, TGFBI, THOC1, THOC3, THUMPD3, TIMM10, TIMM21, TIMM44, TIMM9, TIPARP, TMED2,
TMEM120A, TMEM126B, TMEM183A, TMEM216, TMEM242, TMEM70, TMEM88, TNR, TOMM40, TPMT, TRAPPC2, TRAPPC2L, TRH, TRMT11, TRMT6, TRNAU1AP, TRNT1, TSNAX, TSPO, TST, TTC1, TTC4, TTC7B, TVP23B, TXNDC17,
TXNDC5, TXNDC9, TYW5, UBE2J2, UBE2T, UBXN2A, UCHL3, UFSP2, UNC50, UNG, UQCC1, USP1, USP19, VAMP4, VAPB, VCPKMT, VHL, VIT, VPS29, VPS36, VSIG2, VTI1B, WASHC3, WBP1L, WDR26,
WDR4, WDR41, XTBD1, YEATS4, ZBTB25, ZCCHC10, ZCCHC17, ZFAND1, ZFYVE19, ZFYVE21, ZMAT5, ZNF32, ZNF593, ZNF639, ZNG1A, ZNHIT3, ZNHIT6, ZPR1, ZSWIM7

Study: GSE162739
Link: https://rummageo.com/term-search?q=GSE162739
